Organism: Homo sapiens
Source: Harmonizome dataset LINCS L1000 CMAP Chemical Perturbation Consensus Signatures
Set type: small molecule perturbation
Association: gene-small molecule associations by differential expression of gene following small molecule perturbation
Measurement: gene expression by L1000 assay

Increased expression (251):
PSMA7, ADAMTS13, DIDO1, KCNQ3, GART, NELFCD, RAC2, RFC2, OGFR, REEP2, HIF3A, KREMEN2, CDC123, MRPS12, TIMM10, CYC1, PDCD5, GNB2, EIF3I, GFUS, DOC2B, RGS19, MOCS3, FUT7, ACTR5,
PRDM12, MAP7D3, PDSS1, POLR2L, SLC1A2, PSMD8, DUSP1, GNG5, FSHB, MYL9, PLEC, TOMM22, FARSA, C19orf53, EXOSC5, ATP5MC3, RRP9, UCKL1, HIVEP3, SLC2A4RG, HRAS, HMX1, NDUFA7, RBMS1, MKI67,
ANGPT4, UNC5B, SZRD1, ADISSP, SACK1E, SAMD4B, EIF5A, OBSCN, UBE2M, CALB2, GINS4, H1-3, HS1BP3, IMPG2, SLC18A3, SRPK3, MYO15A, MIS18A, FAU, CBX6, CWF19L1, PCNT, SNAI1, FNTB, PPP5C,
XYLB, ELAVL1, ARPC1A, NPAP1, OSTF1, SIRT6, CDCA3, EVPL, CCNP, PML, SLC39A4, HSPB1, RAPGEF1, MAPK3, TRIM25, MED9, MRAS, MFAP2, EFEMP2, CYB5A, PYY, STX10, ADRM1, MAS1, BOP1,
DDOST, IL12RB1, SLC5A5, ZNF207, AK2, HLA-DOA, TEDC2, PRR34, ILK, DPF3, MRPL17, DBP, CYBA, RBFA, POLD1, SYT2, THRAP3, GNAO1, FRMD1, YBX3, DHX35, GID8, MYO7A, MYOG, AGPAT3,
MRPL23, TPX2, AKR1A1, TULP1, CAVIN2, SNRNP40, USP13, ARMC7, ANAPC1, AIRE, MYO1C, VAMP5, TGFB1, MTNR1B, ART1, PRDM11, DNAJA4, HSPA14, POMC, DCAKD, SARDH, MCM10, S100B, CDC37, TSR3,
DIPK2B, NABP2, PITX1, REM1, RNH1, CNR2, CPLANE2, ATP8B2, CD99, RFX2, SMU1, GRK2, ARHGDIA, TRPC2, PEX16, ENTPD2, CRYGA, SYNGR2, TPM4, DNAAF11, RAB3IL1, SRSF10, CLPP, TEF, NTF3,
MOSPD3, OLA1, NPDC1, GPX4, PAQR6, RHOH, GTF2H1, TRNAU1AP, SOSTDC1, AHCY, NCR3, FKBP5, RPS6KA4, RUVBL2, ETHE1, KCNN3, RHOF, DGCR11, MAPRE2, SIT1, C11orf21, ELAC1, RXFP3, KCNS1, CZIB,
OXA1L, SH3BP1, ARL3, ZNRD2, CALR, MTA2, TIMM13, PLEKHG6, ATP13A2, BCS1L, GNB1L, BCL2L10, TOM1L2, RAB5C, KIR3DL3, MAIP1, NOLC1, PNMA8A, DLEC1, HOXA4, DSTN, PSMB3, GH2, RNASEH2A, CD33,
TOLLIP, PLIN3, MVB12B, TAF10, CSH1, SNX5, EPCIP, HOXA3, TUFM, ZNF335, RPS20, PDLIM4, FHL3, MRPS34, HMOX2, UCP3, TRPC4AP, CAPZB, PRORP, COL9A3, PAFAH1B3, ARHGEF16, GUCA1B, SPPL2B, ZFTRAF1,
SH3BP2

Decreased expression (192):
RBM6, SOS2, BAZ2B, SUPT7L, ZNF266, HMGN4, C2orf42, ALG13, TRAPPC2, C5orf22, CDK5RAP3, TRIB1, KLHL2, CILK1, ZC3H11A, NCBP3, MTMR3, TSBP1, ZNF329, EOGT, GDAP2, VLDLR, CTCF, NUP50, PRPS2,
ZNF223, HPS4, ZNF410, ABCA5, PTBP2, ZNF84, SP2, ZNF813, DDI2, SIRT1, E2F3, ENTPD4, ROBO1, ZNF112, TRAPPC11, ETAA1, ATMIN, SRSF11, FAM3C, TTBK2, RGS7, GOLPH3, PIKFYVE, MAP3K4, PRPS1L1,
IBTK, ARFIP1, CHTOP, CAMSAP2, ARL4A, ANGEL2, PPM1B, AP1G1, BLTP3B, RPS6KC1, WAPL, TMX4, KRABD4, INHBE, RAI2, BRD1, YIPF4, FECH, CBR4, MRFAP1L1, DKFZP586I1420, ZFPM2, SAYSD1, TVP23B, TRPS1,
OFD1, IFRD1, ZNF432, ZNF268, TMEM39A, ACBD3, ZNF695, OTUD4, HNRNPA2B1, EIF4E, PAPOLG, CDC73, RASAL2, ZNF318, AREL1, LINC00667, LRP2BP, STK38, VCPKMT, FGF12, KATNBL1, FOLH1B, MAP4K3, BTN1A1, METTL4,
NMNAT2, UBA5, SEC24A, DIAPH3, PRKD1, ACSL1, STX6, GPATCH2, ZNF768, PSEN1, SMARCA2, UGT8, BTN3A3, SLTM, CBLB, USP22, SCN9A, PDZRN3, SECISBP2L, AGA, ACRV1, CSTF2T, QPCT, GARS1, DENR,
RETREG3, ADAMTS1, MON1B, ZNF443, CTNNA2, TUT7, PCYT1B, PGM3, RBM15, BTN3A2, DOP1A, DCAF8, RDH11, EPPIN, CEP135, PTHLH, NUCKS1, ICE1, LCMT2, HNRNPH3, ARL15, SEC22A, AKAP10, CAPRIN2, PLSCR2,
MARK1, SOCS3, USP32P2, NID2, ARHGEF12, ZNF143, PDZRN4, ZNF419, ARHGAP6, WDR44, ARB2A, ADARB1, TSN, ZNF83, INTS6, NRIP1, ZDHHC17, ZBTB3, THAP10, TENT4A, RAD17, TP53BP1, TMEM97, AP5M1, KAT2B,
NEK1, TECPR2, TAF11, ATG2B, ZNF148, CLDN14, BAG5, TMEM254, STAG2, NCALD, RHOQ, ZCCHC8, SPG11, SUCO, SEMA3C, NR2C1, MED14

Gene list: BRD-K59708864
